Set: MCF7 LINIFANIB 10UM 24H
Species: Homo sapiens
Database: Enrichr library Sciplex Drug Perturbation Signatures 2025
Set type: genes differentially expressed after treatment with a drug or compound
Resource: https://jaspar.elixir.no/

Up-regulated or higher (497):
AAK1, ABCC5, ABHD12, ABI1, ABI2, ABL2, ABLIM1, ABTB2, ABTB3, ACTG1, ACTN1, ACTN4, ADAM10, ADGRL1, ADNP, ADRM1, AFAP1, AFF1, AFF4, AGAP1, AGPAT3, AKAP13, ALCAM, ANKRD11, ANKRD28,
ANP32A, ANXA11, AP1S3, APLP2, APP, APPBP2, AQP3, ARHGAP12, ARHGAP21, ARHGAP44, ARHGEF3, ARL6IP1, ARPP19, ASAP1, ASAP2, ATP1B3, ATP6V0B, ATP8B1, ATP9A, ATXN7, BAIAP2L1, BCAS3, BCAS4, BCL2L1, BMP7,
BMPR2, BNIP3L, BRD4, BTBD7, BTRC, CALML5, CAMK1D, CAMSAP1, CAMTA1, CAPZA2, CAPZB, CARMIL1, CASZ1, CBFA2T2, CCDC6, CCNY, CD24, CD81, CDC42, CDC73, CDYL, CERS6, CFAP161, CFAP97D1, CHCHD3,
CHD7, CHKA, CHST15, CLASP1, CLDN3, CLDN4, CLINT1, CLIP1, CLMN, CLSTN1, CMIP, CNKSR3, CNNM2, COBL, COP1, CREB3L2, CREBBP, CRY1, CTBP2, CTNNB1, CTNNBL1, CUEDC1, CYRIB, DAPK2, DDHD1,
DDIT4, DEPDC1B, DERL1, DICER1, DIP2B, DIPK2A, DNAJC1, DNAJC15, DNM2, DRAM1, DSPP, DSTN, DTNA, DYM, DYRK1A, EFR3A, EGLN1, EIF3B, EIF4G1, EP300, EP400, EPC2, ERC2, ERMP1, ERN1,
ERO1A, ERP44, ESCO1, ESYT2, ETFA, EXT1, FAM107B, FAM117B, FAM168A, FAM168B, FAM193A, FAM222B, FANCC, FARP2, FBXO34, FDFT1, FGD4, FLNA, FNBP1, FNDC3B, FOXJ3, FOXK1, FOXO1, FRMD5, FXR1,
GALNT11, GAN, GAPDH, GAREM1, GCH1, GLCCI1, GLG1, GMDS, GNA11, GNAQ, GNAS, GNB1, GNPTAB, GOLGA4, GPATCH8, GPC1, GPHN, GRB2, GREB1L, GRN, GSK3B, GTF2IRD1, GXYLT1, HECTD4, HERC1,
HEXIM1, HIF1A, HLA-E, HMG20B, HNRNPR, HSPA1A, HSPH1, IER3, IER5L, ILF3, IQSEC1, IRF2BPL, JMJD1C, KCNMA1, KDM2A, KDM4C, KDM5B, KDM6A, KHSRP, KIAA0232, KIAA1191, KIAA1217, KIF5B, KIF5C, KLHL25,
KPNA6, KRT13, KRT16, KRT19, KRT8, KRT81, KTN1, LAMP1, LAPTM4A, LCORL, LGALS3, LHFPL2, LIMS1, LMTK2, LNX2, LRCH3, LRP5, LRRFIP1, LSG1, LTBP1, LYN, LYPD6B, MAD1L1, MAGI3, MAL2,
MAML2, MAN1A1, MAP2K1, MAP3K20, MAP3K9, MAPK14, MAPK8, MAPKAPK2, MARK3, MBOAT2, MCU, MED13L, MED27, MEF2A, MICU1, MINK1, MLEC, MLLT10, MLXIP, MSI2, MTDH, MYO1B, NAMPT, NAV1, NCOA2,
NCOA3, NCOA4, NDUFAF6, NDUFB9, NEO1, NF2, NFATC3, NHS, NIBAN2, NIPBL, NLK, NPEPPS, NRBP1, NT5C2, NT5C3A, NUMB, NUP153, NXN, OAZ1, OCLN, OLA1, OSBPL8, OSBPL9, PABPC1, PACS1,
PAFAH1B1, PAN3, PARD3, PAWR, PBX1, PCBP3, PCNX1, PCSK6, PDE8A, PDIA5, PDLIM1, PDS5B, PDXK, PEX14, PHACTR2, PHLPP2, PITPNC1, PLCB1, PLEKHA7, PLEKHF2, PLXND1, PMEPA1, POTEF, PPM1D, PPM1L,
PPP1R12A, PPP1R12B, PPP2R2A, PPP2R5E, PPP4R3A, PPP6R3, PRDM2, PREX1, PRICKLE2, PRIM2, PRKCA, PRRC2C, PRSS8, PSD3, PSEN1, PSMB7, PSMC2, PSME4, PTBP3, PTGFRN, PTK2, PTMA, PTP4A2, PTPN1, PTPN2,
PTPRA, PTPRE, PTPRJ, PTPRN2, PTTG1IP, PUM1, QKI, QTMAN, RAB11FIP1, RAB1A, RAB27B, RAB2A, RAB6A, RAB7A, RAD21, RAD23B, RALGPS1, RANBP10, RANBP2, RANBP9, RAP1B, RAPGEF1, RAPGEF2, RBM15, RBM33,
RBMS1, RCOR1, REPS1, RERE, REXO2, RICTOR, RLF, RNASE1, RNF130, RNF24, ROCK1, RPL5, RPN2, RPRD2, RPS6KA3, RPS6KB1, RRBP1, RTN4, RYBP, RYK, SBF2, SCAI, SCARB2, SDC1, SEMA4B,
SENP5, SENP6, SERINC5, SETD2, SETD3, SFMBT2, SFTPA2, SH3D19, SH3KBP1, SIMC1, SIPA1L1, SLC11A2, SLC12A2, SLC22A23, SLC23A1, SLC25A36, SLC25A37, SLC3A2, SLC44A2, SLC9A2, SLCO3A1, SMAD5, SMARCA4, SMCHD1, SMG6,
SMG7, SMURF2, SORT1, SOS1, SPAG9, SPOPL, SQLE, SRPK2, SRRM2, SSH2, ST3GAL1, STARD7, STAU1, STK10, STK24, STK38L, STRBP, SUCO, SVIL, SYNGAP1, TACSTD2, TAF3, TAF4, TANC1, TBL1XR1,
TCF7L1, TENT5A, TEX14, TEX2, TFDP2, TIMP2, TJP2, TLK2, TM9SF3, TMBIM6, TMEM131, TMEM178B, TMEM245, TMEM65, TMSB10, TNFRSF21, TNRC6A, TNS3, TOM1L1, TOM1L2, TOP1, TOP2B, TRAF3, TRAPPC10, TRIM24,
TRIM37, TRIO, TRIR, TSC22D2, TSPAN13, UBE2D2, UBE2E1, UBE2E2, UBE2E3, UBE2H, UBE2K, UBE2R2, UBR5, UNC13B, URI1, USP3, USP7, VAPA, VAV2, VAV3, VGLL4, VMP1, WASF2, WDFY2, WDFY3,
WIPF2, WSB1, WWC1, WWP1, WWTR1, XPO6, XPR1, XRN2, YPEL2, YWHAB, YY1, ZDHHC20, ZDHHC7, ZFAND3, ZFAND6, ZFHX3, ZFP36L2, ZHX3, ZMYND8, ZNF217, ZNF367, ZXDC

Down-regulated or lower (498):
ABCA5, ABHD2, ACACA, ADAMTS19, ADAR, ADAT1, ADCY1, ADGRV1, AGR2, AHCYL1, AHI1, AHNAK, AK1, AMZ1, ANK3, ANKRD17, ANKS1B, AOPEP, AP1M2, AP2B1, APBB2, APRT, AREG, ARFGEF1, ARID1A,
ARL15, ARMC9, ARSD, ASCC3, ASPM, ATAD2, ATG7, ATOSA, ATRAID, ATRNL1, ATXN7L1, BAZ1A, BAZ2B, BPTF, BRCA1, BRCA2, BRI3BP, BRIP1, BRWD1, CA12, CADPS2, CALCR, CALR, CANX, CASP8AP2,
CBX5, CCDC125, CCDC170, CCND1, CCNI, CCSER1, CCT3, CDK4, CDKAL1, CELF1, CELSR2, CEMIP2, CENPB, CENPP, CEP350, CFAP44, CFLAR, CHD4, CLTC, CMSS1, COX5B, COX6C, CPA6, CPSF2, CPT1A,
CSDE1, CST3, CSTPP1, CTSD, CXXC5, CYP20A1, DCAF10, DCAF7, DDX56, DENND1A, DFFA, DHCR7, DHDDS, DHTKD1, DIAPH1, DIAPH2, DIDO1, DLG1, DLGAP3, DNAJC22, DNMBP, DOCK1, DPH6, DPP8, DSCAM,
DST, DTNB, E2F3, EEF1D, EEF2, EEIG1, EHBP1, EIF2AK1, EIF2AK2, EIF3A, EIF4B, EIF4G3, ELAPOR1, ELOF1, ELP2, EMCN, EMP2, ENO1, ENOSF1, ENSA, EPHA4, EPRS1, ERBB3, ESR1, ESRP1,
ESYT1, EVL, EXOC4, FANCI, FBP1, FDPS, FGF12, FHIT, FLNB, FMN1, FOXP1, FOXRED2, FREM2, FXYD3, FZR1, GABPB2, GALNT6, GATA3, GDI2, GFRA1, GLYR1, GNGT1, GOLGB1, GPATCH2, GPC6,
GPRC5A, GREB1, GRTP1, GSE1, H1-10, H2AJ, H3-3B, HADHA, HDAC8, HECTD1, HIP1, HM13, HMCN1, HMGN1, HNRNPA1, HNRNPA2B1, HNRNPC, HNRNPU, HRNR, HS3ST3A1, HSCB, HSP90AA1, HSPA9, HSPB1, HUWE1,
IFNAR1, IGF1R, IGFBP4, IMMP2L, INPP4B, INVS, IQANK1, IQCN, ITGB4, ITPRID2, IVD, JARID2, KAT6B, KAZN, KCNK6, KIAA0319L, KIF14, KIF20B, KMT2A, KNL1, KPNB1, KRCC1, KRIT1, KRT18, KSR2,
KYNU, LARGE1, LDLR, LITAF, LLGL2, LMBR1, LOC112694756, LONRF2, LPP, LRIF1, LRMDA, LRP10, LRP1B, LRSAM1, LY6E, MACF1, MACROD2, MALRD1, MAML3, MAST4, MAVS, MB21D2, MBD5, MBNL1, MBTD1,
MDM2, MDM4, MED13, METTL15, MKI67, MLPH, MPP2, MROH1, MRPL13, MTCH2, MTHFD1, MUC16, MYB, MYO5C, MYOF, N4BP2L2, NAALADL2, NBEAL1, NCAM2, NCAPD2, NCKAP5, NEBL, NECAB1, NEMF, NFAT5,
NFATC2IP, NHERF1, NHP2, NIPSNAP1, NOS1AP, NPAS3, NPC1, NR2F2, NRCAM, NRG3, NRIP1, NSMCE2, NUCKS1, NXNL2, OS9, OXR1, P4HB, PAPSS2, PARD3B, PARD6B, PATJ, PCBP2, PCED1B, PCLO, PCMT1,
PCYOX1, PDSS2, PERP, PGR, PHF14, PKIB, PKM, PLCB4, PLD3, PLEC, PLEKHA6, PLXDC2, POGZ, POLA1, POLA2, POLK, PPCDC, PPDPF, PPIB, PPM1E, PPP1CA, PPP2R5C, PPP3CA, PPP3CB, PPP4R3B,
PRKDC, PRLR, PRPF3, PRPF6, PRPF8, PRR11, PSMA7, PSMC5, PSMD6, PTBP1, PTPRF, PTPRG, PTPRK, R3HDM2, RAB31, RAB3D, RABEP1, RABGAP1, RABGAP1L, RACK1, RAD51B, RAD9A, RALGAPA1, RALGPS2, RANBP17,
RBBP4, RBM3, RDX, REEP5, RFWD3, RGS3, RGS6, RHOBTB3, RHOC, RMND1, RNF213, RPL10A, RPL11, RPL13A, RPL14, RPL15, RPL18, RPL19, RPL23, RPL23A, RPL27A, RPL28, RPL29, RPL30, RPL31,
RPL35A, RPL37A, RPL7, RPL7A, RPLP0, RPLP1, RPRD1A, RPS11, RPS12, RPS14, RPS19, RPS2, RPS21, RPS23, RPS29, RPS3, RPS6, RPS8, RPS9, S100A10, S100A11, SACK1B, SAP30BP, SAPCD2, SCAPER,
SCD, SCUBE2, SDCCAG8, SDK1, SEMA3C, SEPTIN9, SETX, SFPQ, SFXN2, SHTN1, SIDT1, SKIL, SLC16A6, SLC1A5, SLC38A1, SLC38A2, SLC39A11, SLC39A6, SLC6A14, SLC7A2, SLF2, SMARCC2, SMIM14, SMYD3, SPG11,
SPTSSB, SQSTM1, SRRM1, SSR2, SSR4, ST6GALNAC2, STARD13, STAT1, STC2, STIL, STX8, STXBP5, SUCLG2, SUGP2, SULF2, SUMF1, SUMF2, SYNE2, SYNGR2, SYT1, SYTL2, SYTL4, TANC2, TAPBP, TBC1D5,
TBC1D9B, TFAP2C, TFF1, TGOLN2, THADA, THBS1, THOC7, THSD4, TIAM1, TK1, TM7SF2, TMCC1, TMED10, TMEM150C, TMEM164, TMEM64, TMPRSS4, TNPO1, TOP2A, TOP6BL, TP53, TPD52L1, TPI1, TPM4, TPR,
TPT1, TRAPPC9, TRIM56, TRIP11, TRPS1, TSC22D1, TTC3, TTF2, TUBA1B, TUBB, TUBB4B, TUBD1, TUFM, TUG1, TXNIP, UBE4B, UBL3, UBL4A, UBR2, UGDH, UNK, USP32, UTRN, VPS13B, VPS13D,
VPS45, VPS53, VSIG10, WAC, WDR59, WWOX, XBP1, XIAP, XRCC5, ZBTB37, ZBTB7A, ZC3HAV1, ZDHHC12, ZER1, ZHX2, ZKSCAN1, ZMYM2, ZMYND11, ZNF33A, ZNF638, ZRANB3, ZSWIM5, ZSWIM6
